AD-99-SN88_10uM
Homo sapiens, Harmonizome dataset NIBR DRUG-seq U2OS MoA Box Gene Expression Profiles

Dose=10uM, Bisindolylmaleimide I, Leucine-Rich Repeat Kinase 2 (LRRK2;Dardarin) Inhibitors;Protein Kinase C (PKC) Inhibitors;CDK4/Cyclin D1 Inhibitors targeting CCND1, CDK4, PRKCG, PRKCH, PRKCI, PRKCZ, RPS6KA1, RPS6KA2, RPS6KA3, RPS6KB2, LRRK2 (Novartis, 2396)

Link: https://pubchem.ncbi.nlm.nih.gov/compound/2396
Set type: drug perturbation
Association: gene-drug perturbation associations by differential expression of gene following drug perturbation
Measurement: gene expression by RNA-seq

Increased expression (547):
KRTAP2-3, UPP1, RNASE7, SERPINB2, PHLDA2, CDPF1, PDLIM4, S100A6, ZNF593, IER3, RPL19, CD63, GDF15, UBA52, S100A2, HHATL, RPS13, SPHK1, RPL18A, CCND2, IL24, RPL13A, RPS19, ATP6V0B, DCDC2C,
IGFL2, RHOB, TMSB10, EEF1D, KRT34, POPDC2, FRG2, RPL28, RPL31, LCE1B, CYP4F3, RNF145, LGALS7B, ARC, RPLP2, PMEPA1, SCO2, POLR2L, LBHD1, RPS27A, RPS11, TRPV2, GLRX, RPS18, NT5DC4,
SCG5, LAMA1, SPNS1, MRPL13, UROD, MCL1, RPS16, RSL24D1, TIMP1, EI24, BAX, RPS9, SH2D5, RPL27, RPL35, CST4, RPLP1, HTN1, SERTAD1, AKR1A1, RPS15, ENO3, HRNR, KRT17, CYSTM1,
YRDC, RPL36, LRRC8A, RPL26, TRIB3, RPL4, DNAH3, RPL38, RPS5, MYL12A, RPL23, CYSRT1, RPL27A, YWHAZ, COPRS, STMN4, CYP4F2, MUC12, RPS21, CSF2, RPL37, GSTO1, MUC5AC, FAU, HMOX2,
BCL2L1, RPS10, PPY, RPS25, SMAGP, EEF1B2, POLR1D, STOML2, RPL35A, COMTD1, DUSP2, AREG, ANO9, AVPI1, IFI30, TBC1D10C, IER2, DUSP12, IMP4, EGFL7, KRTAP3-1, NME1-NME2, UXT, POMZP3, OCIAD2,
MVD, SLC25A37, EPHA2, FRG2C, PRDX4, RPS27, COLEC11, EBNA1BP2, SDC4, TM4SF1, CYTH4, RDH8, CCL2, RPS19BP1, RPS24, IL11, SUGCT, SSR3, ITGA9, CYP1A1, SOWAHC, SLAMF7, CCL3, TMEM147, RPS8,
TSTD1, RAB32, FRMD6, PRDX5, CNPY2, PSMB8, ATOX1, CCL20, IGFL3, TTC9B, LRRFIP1, CLK3, PFDN5, TRIM47, DDX56, RPL7A, NME2, MAFF, AEN, MRPL15, ETV4, SSR4, RPL10A, RNASE1, CSKMT,
MMP3, KLF2, NECTIN4, RPL29, NOP53, SP140, RRAD, PAG1, TXNRD2, NOP16, BLVRB, CACNA2D4, ZNF114, AIMP2, RPL9, RPL36AL, ATP5IF1, ITM2C, GOLT1A, RPS17, NANS, NFKBIE, EXOSC4, KRT15, RPL12,
LSR, DHCR24, CST1, GLIPR1, EIF5A2, S100A10, FOSL1, ATG101, CALML4, BCL2A1, CCDC85B, MCRIP1, TXNDC17, CD59, TMEM158, CCN2, NSDHL, COX5A, PHC2, PPP1R15A, RPS23, MICA, TRIM25, PGP, LEMD1,
POU2F2, FDPS, RGS16, SLC30A3, BAK1, PCDH8, C11orf24, KIFC3, RPL8, RPL18, PTRH2, DERL1, POMGNT1, TGFA, MYCT1, CFAP57, TNS4, EHD1, EFHD2, SH2B3, NR4A1, COX4I1, PLK3, TRIML2, NOP10,
AUP1, RPL5, SLIT3, BLOC1S1, MC5R, MRPS25, AURKAIP1, EMC3, RGS4, MDH2, RBPJ, APEH, FAHD2B, SLC20A1, OSBP2, HOOK2, COL17A1, BOP1, KPNB1, RPL14, APRT, XAGE1A, MYO19, SLC43A3, GCNA,
DESI2, MRPS34, G0S2, ITGAM, NFXL1, TNFAIP1, CSAG3, SLFN5, PGF, UNCX, MIMS1, SQSTM1, MRPL41, WDR74, SLC25A3, MRPL36, SCRT1, SURF2, ASB1, EEF1AKMT4, RPL3, SLC35C1, HAGHL, C1QL2, ARPC2,
YWHAB, BTBD17, NFKB1, GAST, HACD1, DNMBP, ATF4, SLC2A3, RPS2, FBXW5, SAT2, MZT2B, KRT7, FOS, LRRC38, NKD2, SNX8, EIF3D, ADM, CRK, TRNP1, RPS6, RPS4X, SMIM40, SPANXA1,
TMEM45A, FAM174C, IER5, RPL22, BTN3A3, RPL7, NAA10, SPOCD1, NSMF, CATSPER1, FASN, MRPS23, DDIT4, PLA2G4C, FCRLB, RTN4, BBC3, XDH, HPCAL1, REXO2, TMA7, NACA, DOK5, RPS15A, RPS3A,
RASGRF1, ATF3, DSEL, CXCL3, BAIAP2, ALOX5, LMBR1, GSTP1, ENTPD8, BET1L, TPT1, RPL15, PLEK2, PRKAR1B, INPP1, FSTL4, CKS2, NDUFB7, ESM1, PPP3CA, NPC2, GPATCH4, MEP1A, TMBIM6, VSTM1,
PRMT2IP, FBH1, CCNO, SACK1G, PTPMT1, SCYL1, LETM2, BOLA2B, NME1, GALR2, CD9, ADORA2B, UTP3, TOMM7, ATP5ME, MRPL58, RPL37A, ABCA3, ROBO4, CTSA, SGTA, SNAPC4, QPRT, PAGE2B, NUDT8,
SPRED3, CCL4, KLF6, SH3D19, ISG20, ARHGAP22, IL6R, LY6K, SHBG, CCN3, INHBA, HNRNPF, SNAI1, PPIF, ZNF697, NDUFAB1, SYS1, ETHE1, LGALS3, ERCC1, MGLL, TUBA1C, SLC39A13, OXLD1, NAT9,
MICOS13, PLEKHF1, ZNF90, WIPF1, PLIN2, SBSN, TUBB6, MSX1, NDUFS6, EIF1, PLPP2, SLC66A1, ADAMTS17, CXXC1, FASTKD4, BUB3, TRMU, ITPKA, PDCD2, BHLHE40, MRPS17, LCE1C, YBX3, PSMA5, KCNAB2,
DUSP3, SLC27A4, ATP1B3, IL6, IGFL1, MRPL51, GADD45A, PIWIL2, PUF60, PSMD12, GPSM1, RRP9, MPPED1, EEF1A1, CHPF, TRAF1, NBEAL1, GNG11, ARPC5L, EXD3, KANK3, SELENOS, DEF8, CSAG2, HERPUD1,
EMILIN2, SACK1H, CUEDC1, TIMM8A, MRPL40, CLTA, SPCS3, IL32, ESRRA, MGAT5, TGFBI, FTCD, PLXDC1, TENT5A, DBI, CUTA, HLA-E, MRPS16, TMEM41A, SERP1, SGK1, RRP1B, INSL4, PDCD2L, STC2,
ADGRE5, ARMC10, NACA2, COX7C, SIGMAR1, FDXR, NDUFAF4, GNPDA1, ARID5A, NDUFV2, SEC14L2, CCDC88B, CCDC51, PNO1, SLC52A2, ATP5PO, ZNF641, CDK7, PRICKLE1, EMC6, NEFL, HBEGF, MRPL52, PRXL2C, ALOXE3,
CAMK2N1, CD276, STX3, PLCD3, ERRFI1, NCBP2AS2, UAP1L1, RCL1, LPXN, HES7, RPL17-C18orf32, IL27RA, TMEM151B, CELF1, TRIM56, PDP2, C1orf122, NOP2, SNRPB2, HDDC3, KIFC2, NSUN4

Decreased expression (1200):
DHRS2, CLPTM1L, STMN1, TPM1, CENPM, RRM2, ID1, C1orf198, HDGF, CDCA3, BIRC5, MAGED1, UBE2C, FOXS1, PHF19, CLU, TIMP3, CPA4, TNNT2, TUBB, TK1, CCDC167, DTYMK, HSPB1, EDN2,
KIF20A, GALNT17, MAF1, HDAC5, RNF5, TPX2, UBB, TMSB4X, CDC20, TUBA1B, HSP90AB1, LSM7, PDZD2, MFAP2, ANXA2, MXD3, PSRC1, ANXA8L1, TFDP1, SNRPA, MPP2, PMF1-BGLAP, CLIP3, CALM3, ID3,
TAF6, HNRNPD, SIVA1, FZD2, TACC3, LARP6, SUN2, CSDE1, FLOT1, MDK, KIF22, CENPF, TAGLN, ERI3, FSTL1, USP5, CSDC2, HSPA1A, BUB1B, RAB15, XRCC6, HDLBP, SPSB3, CALR, RNF187,
UCP2, DCTN3, NCAPD2, TBC1D5, SSR2, MCM7, MKI67, PRDX1, SERPINH1, COX5B, APOBEC3B, CDC25C, BABAM2, DYSF, ARPC4-TTLL3, LOXL1, KNSTRN, HUWE1, ZWINT, TBCD, PIF1, UQCC2, ABHD4, DLGAP5, PBK,
LOXL4, KIF2C, COX8A, CCT7, CALM2, XPO1, FXYD6-FXYD2, WFS1, HBP1, CXCL14, CBX2, GMDS, RASA4B, AKT3, MYH9, MARCKSL1, PIMREG, PRPF8, CCNB2, GNAI2, SACK1D, EWSR1, HDGFL2, MELK, PLK1,
CLSTN3, KRT80, HSD17B4, SEMA3F, FIS1, KRT81, PTMA, MSRB1, EXT2, TUBB4B, NPLOC4, NPPC, PEF1, SLC12A7, GNB1, SUN3, POLR2E, FOXO6, DYNLL1, SEPHS1, CCDC85C, VPS72, POLA2, CAPZB, TOP2A,
RACGAP1, HMGB2, NME3, TP53BP1, DSN1, CAMK1, CDCA8, NIPSNAP1, CSE1L, ANAPC5, PCBD1, CAV1, NCSTN, GLS2, MED16, GAS6, SFTPA2, ELAVL1, CCNA2, AP1M2, HAPLN1, TNS3, CCDC24, ITGAE, TRIM16,
KIF11, TEF, NDUFS8, ANXA10, ARL6IP1, VPS28, KRT8, UBALD2, ANAPC11, IL18, RHOBTB3, ERG28, IFITM3, LIMS2, HRCT1, AP2M1, RBFOX2, YWHAQ, FANCG, NUMBL, GSTM4, IMPA2, ACKR3, TIMM17B, FOLR2,
RHNO1, CKAP2L, MAPKAPK2, WNT11, MYBL2, MTA3, PSMB6, CAVIN1, GSDMD, TRIM28, ANAPC15, COTL1, MYL6, CMSS1, CPSF2, SDR39U1, ARHGEF39, CKAP5, TROAP, HMX2, MAPKAP1, METTL26, LONP1, GABARAP, PDLIM7,
CRYAB, DTD1, NAE1, UBE2S, ZNF467, PHGDH, SPARC, RTF2, NDN, CCDC80, ATF6, ZNF850, THY1, MCRS1, ILF3, GPC6, FTL, CDKN3, CENPB, NF2, PAPSS1, ANO2, CENPA, FUS, CDC42EP4,
NME4, PARD3, YY1, GPRC5A, UBC, NUDT16L1, HMGXB4, OS9, MAGED4B, HNRNPA2B1, CNPY4, SFPQ, ESYT1, COG8, SF3B3, TXNRD1, ADD1, PACSIN3, ANP32A, KLHDC3, ARF5, EAPP, STIL, SERPING1, AURKB,
MIEN1, TRPC4AP, KANK2, TGFB2, TAX1BP3, SOX12, RAB8A, RAD23A, DPYSL3, TAGLN2, NUCKS1, PTPRA, NR1D1, CRELD1, ESPL1, SNRPB, CFH, TMED4, DPF2, PINK1, RXRA, MXRA8, EIF5AL1, MCM5, TMEM9,
C8orf82, ARID1A, KIF4A, CADM3, SLC2A4RG, TXNDC5, NONO, OAZ1, PCSK7, CBX1, VPS51, MDFIC, EIF3C, PDGFRB, CITED2, NUMA1, TTC23, LMCD1, CAPNS1, AXL, SYNPO, PRNP, WIPI2, MYL12B, BAG6,
PIGT, PPP6R2, MICU1, CCNI, U2AF2, HP1BP3, SPAG5, NQO1, C1orf53, DNMT1, MYL9, USP22, YWHAE, GADD45B, CYB5A, MANEAL, TMEM106C, PTTG1, PPP2R1A, OIP5, HAGH, PPIE, LRRN1, AURKA, ELP6,
ZMIZ1, NDUFA3, PFDN1, DGCR6L, PLCXD1, KCNH2, JTB, POTEF, SSNA1, EIF4EBP1, SKA2, SAE1, NHP2, MMP2, FKBP4, PRR11, PCLO, NAP1L4, CAMTA1, MTURN, CDC45, TRAIP, NUDT2, POC1A, BRD3OS,
EPB41L2, SOAT1, PRIM1, HR, CHD4, TP53I11, EXOC4, ARF1, DDAH2, BABAM1, EMC10, PPME1, DAZAP1, PSMG2, GRB2, CLSPN, TCF7L1, MMP24, SUV39H1, PKM, WBP1, CCDC102A, GTSE1, RTN3, NDUFA2,
MCM6, TIGD5, HIP1, TMEM109, NRIP3, MUSK, ARHGEF17, OGFOD3, CAMK1D, PYGO2, SHF, SUMO2, SF3A1, GPX1, JPT1, POLR1A, DARS2, PPP1R14B, CDCA4, CNPY3, ABHD12, TMEM160, LYRM4, SLC25A10, CEP55,
ASXL1, ITSN1, BCL7C, SHOC1, ACTG1, RANGAP1, NDUFAF8, OXCT1, BOK, TLN1, C11orf71, ARID1B, FOXM1, KLC4, CDK4, HOXD9, LSM4, CDIPT, AKR1B1, EZHIP, VPS4A, DYNLRB1, ILF2, TMEM98, TUBG1,
IFT22, SCX, KIFC1, STRADA, NNMT, PATZ1, INTS4, SRI, MCM3, B4GALT1, DAG1, TTC31, CALU, ALDH16A1, EHD2, NDUFS2, SPEG, APEX1, GOLPH3L, C19orf53, PRC1, MN1, PTOV1, GFM2, DHPS,
CHCHD6, NT5DC2, PDK2, CCNB1, CSTB, ATRAID, PGRMC2, CYTH3, SMIM29, CUX1, PTBP1, KLHDC8B, ABHD14A-ACY1, SNRNP40, SPC25, CRTC3, RIPOR2, COPZ1, CLTCL1, DENND3, CHST12, GPR162, RXRB, LMNA, ANKRD39,
PREX1, SEC61A2, AKR7A2, TOP2B, PSMD14, TMEM37, CENPN, PEX2, STIP1, TP53, TMEM238, SMCO4, MAB21L4, CENPH, PKIG, TMED1, PBX1, GXYLT2, DEPDC1, UACA, EZH2, RBSN, PSMB5, GLI2, CDKN2C,
UBE2D4, RNPEP, TEAD2, CD151, DCBLD1, RAB43, RUVBL1, CASP9, PCIF1, THOC6, SRSF9, MAD2L2, GRK6, SMAD6, SMARCB1, PHPT1, CEP70, GPC1, C22orf39, CTSL, TLCD4, SCARA3, ANP32B, KDM1A, HDAC1,
TUBD1, OLFML3, MAPK1IP1L, DNAJC8, LRIG1, HJURP, MAGED4, BMP5, ENHO, NDUFAF3, TCF7L2, NOTCH2NLC, ZNF71, EPHB2, NSD2, SPECC1L, TIPE1, DEDD, CKAP4, SF3B4, PEX19, PAFAH1B3, PIK3IP1, ABLIM1, MOCS1,
LDB2, SPTB, ECHS1, AP3M1, CADM4, SOX18, ZSCAN2, KLHL7, MRPS14, HSPBP1, BMP4, C1D, ASH2L, MAP3K7CL, CAMK2G, PTP4A3, GNAS, CENPX, STK32C, ATP5MC2, ADGRG1, CNDP2, TBC1D22A, SELENOW, TCP11L1,
GABARAPL1, TOMM22, PCCB, MOB2, OAZ2, NDRG3, SNRPN, SAMD1, WBP1L, PSPC1, ORC3, SS18, RNF26, BRD3, PARP2, LAS1L, COL4A2, SAMD11, ARL2, RNF138, CALB2, KIF5B, COL8A1, CHST14, SVBP,
FAF1, ANLN, TMEM59, RBMXL1, BIN1, ARL17B, WDR48, FOXP1, CYB5B, PPM1G, CHD3, ANP32E, FOXN3, RCE1, CDK5RAP2, ARPC1A, ALDH6A1, GLIS2, MRPL57, GLO1, FAM89B, BCAM, GNB2, RAP1GDS1, GPX8,
PDIA4, CD81, NIN, SREBF1, CNN1, ATP5MC1, PIANP, STARD8, SFT2D3, TGM2, CWC27, GATAD2B, COXFA4, FANCA, PRR5L, ACADVL, E2F1, COX7A2, C6orf15, SOX4, EIF2AK1, POLR2J, GLG1, PTPRN, BCL11A,
SIX5, SERPINE1, CLNS1A, COL1A1, SAP130, MPHOSPH9, KIF18B, VKORC1, GUK1, JPT2, CEP85, PCBP1, CDAN1, GANAB, DBN1, RNASE3, MORF4L1, WNT5B, KTN1, USP39, DNPH1, TPI1, PPDPF, RAB1B, TMEM271,
URGCP-MRPS24, POLR1B, UBXN1, DHX40, PRIM2, NOVA2, WDR5, TPST2, ANXA11, PDLIM2, SNX17, PHF8, COMT, DTL, RAD9A, VPS45, PPP2R5D, ZMAT5, CTNND1, SCMH1, USP25, IFT122, KPTN, TMUB2, RAPGEF2,
APBB1, SEM1, TULP3, DNAJB2, RBM14-RBM4, REPIN1, DHX30, SVIP, MKS1, TSPAN31, MRTFA, OBSL1, CLASP1, NREP, VPS41, CRTC1, HNRNPA1, UNC119B, ROGDI, ARRDC3, OTUD5, BCKDHA, TRIP6, CTNNA1, ARHGAP19,
PCM1, HNRNPDL, SND1, MAP1B, UBE3C, GALNT2, MYH10, ANO6, BCAS4, JADE1, BMPR2, CALCOCO1, EDIL3, APMAP, NTM, KATNB1, CCNE1, MRTFB, LRFN1, DDX11, NDUFB8, SMAD3, BACE2, PRDM2, TEDC2,
PHLDB1, MICOS10, NUBP2, MYRF, SALL2, EXOC3, GP6, ATPAF2, KCNJ3, TCEA2, USP19, ERLIN1, DENND1A, HCFC1, PIAS1, ACTN4, PPP4C, PCLAF, RUVBL2, ARRB2, SH3BGRL, LY6E, UBE2L6, BEX2, GAMT,
PLCE1, CHMP1B, FN3KRP, YIPF3, LIMS1, TMEM268, DENND5B, LMO7, PFKM, CNOT6, EFNB3, CCDC97, VAMP7, BEST1, PPP6R3, LAGE3, NCAPD3, MTHFD1L, BNIP3L, PSENEN, SMOX, ZDHHC12, AMPH, CORO7-PAM16, METAP1,
CTXN1, SLC44A2, NOTCH3, CDC25B, IFT52, MAP4, SP100, PIAS3, ANGEL2, ATP5F1B, SLC9D1, CSTF2T, CDH13, TIAM2, COMMD1, OSBP, EFNA1, QTGAL, AKIP1, ZW10, GNG4, LMBR1L, UBA1, PFN2, WRAP73,
FAAP20, FGF21, HOXC9, RSAD1, ANXA1, TTC5, CYB5R3, COG5, TMEM176B, TGOLN2, PRRC2B, PTMS, CKB, SMIM44, TAOK2, GTF3C1, STAU2, KAT14, HNRNPC, MOV10, CLSTN1, ZMYM3, L3MBTL2, RCAN3, PSMC2,
RGMA, PBXIP1, ARHGEF40, SEMA4D, SLC38A2, SV2A, TSPAN17, IDH2, IL31RA, YPEL1, RBM3, EMC9, BEX3, TPGS2, CNOT9, MAGED2, CA12, CDK11B, NUDT1, CRIP2, SNRNP200, ST3GAL2, SAPCD2, RHBDL3, SHCBP1,
FGD1, RBL2, DCAF16, UNC13B, DAGLB, SARAF, TRAP1, RBMX, OXSR1, NFIB, MRPS10, OST4, KIF23, ASS1, FANCI, THAP8, RMND5B, ITGBL1, SLC1A3, GPC4, CDC42, PHF6, CERK, PCOLCE, SGSM3,
HMCES, YPEL3, TRIM58, PTGES2, WDR18, EIF6, PLSCR3, PRPF19, CAMK4, CHRD, GTPBP6, TTYH3, COQ2, DPYSL2, PTPN18, TPM2, LIN52, TMED9, UBTF, PDE7A, PTK2, C11orf68, RNF181, SH3BP5, SETD1A,
GINS4, RPS3, CDK6, ASPM, TUBGCP3, ACOT8, RBP4, AFMID, PALLD, RGCC, GTF3C5, CCNF, DEPP1, PCBD2, STXBP6, SPECC1, E2F2, RGS19, CDK14, HYOU1, CLPB, MED25, CS, RMI2, ZNF76,
DMAC2, NEDD8, WWC2, TAB1, SF3A3, LAMA5, VOPP1, ZNF524, GPX4, ZNF362, IRS1, ASF1B, NBR1, WDR76, TFDP2, SNRNP25, QSER1, CTIF, ADNP, SSBP2, GLI3, DCTN2, SARS2, GOLGB1, MYEOV,
TGM1, HIGD2A, SMCHD1, B4GALNT4, EEF1A2, HOXB13, HNRNPUL1, YBX1, MYPOP, UBAP2L, HNRNPR, DCPS, NSFL1C, ERBB2, JAM3, BRD4, TRA2B, TRIO, TRIP13, TMEM255A, TCF19, HNRNPA3, IQGAP3, SELENOH, BPNT1,
SLC6A9, CHLSN, HINT2, TMEM54, LRRC57, RARS2, TTF2, DNAJC9, FIBCD1, EHMT1, ZNF133, FZD4, STX5, TRIM32, SNTA1, EIF2AK2, IDE, EXOSC6, ING4, TCHP, FAM168B, POLE4, HNRNPM, TTYH1, PTPRG,
NFATC2IP, ZMYM6, UBXN4, VTI1B, NUCB2, HDGFL3, UBQLN1, ACBD7, TRIM14, ANKRD2, STK38, PREPL, ANO8, SLC15A3, SAFB, CALM1, C6orf62, BTN3A1, MAGT1, LMNB2, CXXC5, XRCC5, SGCA, ACAP3, MED12,
PPP2R2A, CDC16, ZXDB, ABHD16A, CDCA2, ATXN7L3B, UPK3BL1, NUF2, CPNE2, LMAN2, RPAP1, ABCC5, ZFPL1, ANXA7, SMARCD1, PRUNE1, SEPTIN6, SERF2, AP1S1, HIRIP3, PRSS2, RBM23, SSBP1, MBOAT2, APLP2,
DTX2, FBXO42, IL18BP, SYTL4, ARHGAP11A, RASSF2, CCDC3, CTSH, SBK1, PCDHB5, CBY1, NUP210, ADAMTS12, ZNF691, TRPV4, PTBP3, CHCHD5, CASP3, EIF4E2, EIF4G2, LSM14B, INPP5A, KIAA1958, HGH1, PARN,
EFNA4, TLE5, RIN2, SIPA1L1, AP2A1, ZNF207, SH3PXD2A, REXO5, RFC2, RAB6B, AP2B1, CNEP1R1, ATP6V0E2, KLC1, NEDD9, RBP1, UQCRQ, RAB34, NRM, LGMN, KPNA2, CENPC, RTCB, SZRD1, ENO1,
SEMA6C, WDTC1, SUPT16H, CIRBP, VPS26B, ERH, ALDH7A1, SIN3A, GSE1, RECK, RTN4RL2, NEK6, FBRSL1, MUC3B, CPSF4, CABLES2, TMEM179B, USP11, AP2A2, TEAD1, SCLT1, ACBD6, SLC22A17, UBE2J1, RNASEH1,
CCDC28B, PDK3, CCNY, GAS2L1, CDC42BPA, LAMC2, ATPAF1, MOSPD3, DNM1, VPS35L, NT5C3B, PNKD, TNS1, UCKL1, TRRAP, MXD4, LPCAT3, ARSI, ZNF830, FLOT2, BRK1, CALCOCO2, AKT2, SEMA6B, SRSF2
